Gene list: BIBR-1532
Species: Homo sapiens
Database: Enrichr library LINCS L1000 Chem Pert Consensus Sigs
Set type: genes differentially expressed after treatment with a drug or compound
Resource: https://maayanlab.cloud/sigcom-lincs/#/Download

Up-regulated or higher (245):
ADA, ADAMTS1, ADGRF5, ADH5, AKAP12, ALDOB, AMIGO2, ANO3, ANXA10, ANXA4, AOC1, APOLD1, APOO, AREG, ARF3, ARPP19, ARPP21, ASAP2, ASNS, ATG3, BANK1, BCL2A1, BCL2L1, BIRC3, BST2,
C2CD2, CA12, CAMK2N1, CAPRIN2, CASP2, CASP8, CCL20, CCNE2, CD9, CDC7, CDKN2A, CDKN3, CHN1, CHST15, CLDN10, CLEC11A, CMC2, COL1A2, COL6A1, COL6A2, COL6A3, COL9A3, COLEC11, COMMD8, CRIP1,
CSRP2, CUTC, CXCL1, CXCL14, CYP2J2, CYP3A5, DDIT4, DGKZ, DNM1L, DRAP1, DTL, DUSP22, ECI2, EEF1A2, EFCAB11, EFHC1, EFHD2, EGR1, EGR3, EIF2S2, EIF2S3, EIF5A, ENPEP, EREG, ESM1,
F12, F2RL1, FABP6, FAM216A, FAM3C, FCHO1, FGFR3, FKBP1B, FOXG1, FRZB, FXYD2, GABRA2, GALE, GNG10, GPM6A, GRB14, GREM1, GSTM3, GTF2H4, GUCY1A1, HAL, HAPLN1, HBB, HDDC2, HGF,
HILPDA, HNRNPL, HOXC10, HOXC6, HPF1, ICAM2, ID1, IFI27, IFI35, IFI6, IGFBP1, IGFBP2, IGLL1, IL33, ISG15, ISYNA1, ITGAE, ITM2C, JCHAIN, JUN, KMO, KRT18, KRT19, LAMP5, LDB2,
LEF1, LIN28A, LMNB1, LPCAT4, LSM2, LUM, MAD2L1, MAGEA1, MAGEA12, MAGEA3, MAGEA6, MAGEB2, MAPK13, MCTS1, MEA1, METTL5, MGAM, MIOS, MMD, MMP1, MRPL40, MRPL42, MRTFB, MT1E, MT1F,
MT1G, MT1H, MT1HL1, MTCH2, MYBL1, NDN, NDUFB2, NELL2, NETO2, NMU, NPM3, NPTX2, NPY1R, NRGN, NTS, NUSAP1, NUTF2, OLFM4, PALLD, PAQR3, PBLD, PDE1A, PDE2A, PDE9A, PFKL,
PFKP, PLAT, PLEK2, POLE2, POLR2I, POLR3K, PPBP, PRAME, PRIM1, PRKACB, PRPF4, PRR7, PRSS21, PRSS3, PSME2, PTPN3, PTTG1, RAB29, RACGAP1, RANBP1, RAP1GAP, RBM34, RER1, RGS2, RHOB,
RMDN1, RPA3, RRM2, S100A8, S100P, SALL1, SCG5, SDC4, SERPINA5, SERPINE2, SH3BGRL3, SHMT2, SLC1A1, SLC20A1, SLC25A37, SLC3A1, SMAD3, SMS, SORD, SPC25, STEAP1, STK39, TBL1XR1, TFF3, THY1,
THYN1, TIMM8B, TIMM9, TIPIN, TKTL1, TMEM106C, TMEM158, TMEM38B, TMSB15A, TNNT1, TOMM22, TOMM34, TP53I3, TPBG, TSC22D1, TSPAN7, UCHL3, VCAM1, VNN1, WASF1

Down-regulated or lower (248):
GLUL, KMT5B, TOB1, HMOX1, TNFSF10, FHOD3, MAPRE2, HMGCS1, LPIN1, SQSTM1, PER2, HSPA5, TREM2, ZCCHC8, PERP, FADS2, KLHL21, CHGB, GPNMB, PNRC1, ZFP36L2, BASP1, SOWAHC, ALOX5AP, CPE,
CTSG, AZU1, HSPA6, IFRD1, ZNF264, GAS1, LAPTM5, TENT5A, KBTBD2, TWIST1, MLLT3, CD37, PTPRE, FASTKD5, CALCA, DNAJB6, LTBP2, TRIM22, WIPI1, SFRP1, PEG10, CD14, ADGRL2, VGLL4, TGIF1,
RNF103, SFTPC, EFNA1, C3, FABP4, BRD2, HBP1, KRT5, SC5D, AKR1C1, ZC3HAV1, MARCKS, EXPH5, FGG, TGFBR3, NFE2L1, ACLY, C1QA, TIMM22, GSTP1, BPTF, NXF1, GAS6, SPOCK1, RRAGC,
IRF8, NOP53, APOC1, KRT81, TNKS, PMP22, YPEL5, CXCL10, GAB2, RASSF2, CD55, JMJD6, UCHL1, IDI1, SCD, STAM, TRIM29, ARHGEF12, PTPN13, DHCR7, SERPINF1, JUP, TLK2, HELZ, GOLPH3,
RHOBTB3, ADA2, ABCA8, CRYAB, CCDC92, SUSD6, TRIB3, ABHD4, SEC63, IER5, MAP7, NDNF, OXTR, ZFAND5, CALML3, RGS1, LAMP3, CIAO3, AKR1C2, DHCR24, KCTD12, CTSZ, YY1AP1, ME1, CES1,
NRCAM, TOB2, CEACAM6, MED13, PDCD4, CRABP2, SNAP25, IL6ST, JAK1, NCOA2, ARID4B, GRN, CYP51A1, NEFH, SUPV3L1, LOX, EPB41L3, NEDD9, COPB2, IKZF1, SCPEP1, MTUS1, SYBU, TKT, ACSL1,
DNAJB9, SH3BP5, DNAJB1, DAPK1, MED1, TRAM1, COQ8A, CXCL13, AQP1, LAP3, YTHDF1, SLC7A7, AKR1C3, BAG3, CXCL9, SESN1, IRS2, MYO6, LGALS8, NINL, PRTN3, FOXO1, SVIL, HCLS1, NR4A2,
TNFSF4, HERPUD1, PCYOX1, MCFD2, BTG1, SFRP4, SQLE, RPS4Y1, MPHOSPH8, UBR2, RGCC, TUBA4A, CCDC28A, TXNRD1, S100A10, PPM1D, NPC1, ITGB2, NR3C1, C1S, COL15A1, MEIS2, GPATCH8, PGC, RET,
LBH, SARAF, LSM5, FCGRT, BRD4, CREB3L2, ZBTB38, OPTN, SELENOP, APOD, SEL1L, SMAD4, PGRMC2, ELOVL5, FLRT3, MBD2, INSIG1, SLC34A2, SERINC1, FBXL12, PER3, VPS4B, SCGB1A1, IL17RA, CX3CR1,
LSS, LIMCH1, C1QB, RTN3, MSMO1, TGFB3, SLC1A3, FOXN3, GABARAPL1, LDLR, PCF11, CGA, TGFBR2, PHACTR2, PSAP, SFTPA2, HSPA1A, MRC2, LAMA3, NDFIP1, ZNF91, TFCP2L1, ADAM12
